Gene set: Markers Present In Sst Tacstd2 GABAergic Neurons PMID26727548
Species: Mus musculus
Database: Enrichr library HDSigDB Mouse 2021
Study: PMID:26727548
Set type: gene signatures collected for Huntington's disease research
Resource: https://www.hdinhd.org/

Genes (11):
Grm3 Klhl14 Irs4 Htr2a Chrnb3 Brinp3 Pla2g4a Ano3 Sgpp2 Crh Trpv6
